Organism: Homo sapiens
Source: DSigDB
Evidence: expression signature from Connectivity Map microarrays

Up in MCF7 cells (3):
- HMGCS1 (3-hydroxy-3-methylglutaryl-CoA synthase 1)
- INSIG1 (insulin induced gene 1)
- LPIN1 (lipin 1)

Compound: Prestwick-559
